Set: BRD-K89967940
Species: Homo sapiens
Database: Harmonizome dataset LINCS L1000 CMAP Chemical Perturbation Consensus Signatures
Set type: small molecule perturbation
Association: gene-small molecule associations by differential expression of gene following small molecule perturbation
Measurement: gene expression by L1000 assay

Increased expression (240):
FIS1 NDUFB2-AS1 ZKSCAN5 RINT1 SRPK2 AKR7A2 HSPBAP1 TUBGCP3 TRIP4 YEATS4 CENPI KIF18A UQCR11 BMP2K ASB7 NSUN3 FCF1 TSFM MED27 PDCL RPL39L ABCC10 HEATR3 ZSCAN5A CCL13
CNTLN DENND5B KNTC1 IGF2BP3 ZWILCH FERRY3 PYROXD1 GINS3 TRMT2B ZNF292 BET1 ABHD18 SOAT1 ING3 POLQ CT62 SCAPER SLC35E3 MOCS2 TMBIM4 RBL1 MTNAP1 PTCD1 SPINK1 FANCI
RAG1 SHCBP1L ZNF770 THUMPD1 LINS1 ZCCHC10 RBX1 BRCA2 MPPED2 SCN3A SNAP23 TRPV6 GCG CDH22 PDIA2 PKDREJ TUBBP5 DENND4C CUL5 LTN1 ACADS NAIP NXT2 CENPN NT5C2
TEX30 NAA40 JAK2 GOLGA6A TAF4 MORF4L1 MELK MACROH2A1 MYO5C SLC30A10 NUDT11 SYCP2 MTMR9 SDHAF3 PGGT1B RAD51AP1 ZNF143 HPRT1 SAYSD1 NSL1 ORC5 TWF1 TRIM52 NSMCE4A ACTR3B
KIAA0586 ZDHHC17 STRADA ATP5MF ZFX CTRB2 INKA2 MFSD1 ZNF140 ARG2 LEMD3 PLCL2 SNX24 ENOX2 KRABD4 SLC44A1 ZFAND6 GNG10 HTN1 ZNF518A ATF1 CENPM SHCBP1 KCNN2 TASP1
CEP135 TNFSF13B MNS1 LAMTOR3 ORC6 SLC35A5 VEZT PDS5B TUBGCP5 METTL1 PARD6A DMXL2 COX11 RXYLT1 SLC25A17 RECQL THAP10 R3HCC1L DENND1B CNOT2 ZNF493 SMIM2 POP7 CREBL2 PANK4
NDUFA5 DDT KPNA5 KRIT1 SMC5 STEEP1 CEP350 PRIM1 DBF4 STEAP1B MIS12 CADM1 INTS7 PSMC3IP PLK4 MAN1A2 PCCB TMEM186 DET1 CENPQ SLCO1C1 EPM2A MMUT SRI SLC38A6
ODR4 RAD51 MYL6 COQ3 IREB2 LDLRAD4 ELF2 SEMA6C POT1 MAPKAPK5 RWDD2A ZNF652 ORMDL2 ZNF426 FUT9 USP15 YTHDF1 RBM48 TRMU CTLA4 NUP107 CGRRF1 IRX4 ARHGAP21 NECAP2
RFPL1S LIAS SEC22A OLAH COX7C PIGN KIF20B RAB20 CROCCP2 WDR70 DSN1 TESC CLIC2 SPATA7 PTPRR CEP76 SMCHD1 IRAK4 TSNAX SEC23A LONP2 TBL2 ABCG2 CASP9 MEIS2
ATP2B1 ERI2 KIF23 LYRM1 MTHFD2L EXOG MTERF1 TTK PI4K2A SAXO6 ANKRD7 TBC1D15 FNTA GIN1 PARG

Decreased expression (230):
BIRC5, NUDT3, ATP1A1, MTDH, RPIA, HDAC6, IFITM1, OTUB2, GALNT10, PTDSS1, CEACAM5, ITPR3, SEC14L1, MGAT5, PCK2, THAP4, SPTBN1, EPS8L2, RHBDF2, THY1, PYGB, SMARCAL1, MEN1, WAC, GPR35,
MRC2, TUBG1, RARG, KRT23, NEBL, IL19, SERPINH1, ULK4, ASAP3, FUT6, MED12, RAB3D, STX10, LRP5, COL1A1, SH2B2, RNF39, SNRNP200, EPHB3, TM9SF4, RGS3, SHOX, S100A13, PDPR, TMEM259,
PRRC2B, PPP1R13L, ALDH7A1, P2RX7, HTRA2, PRPF31, LSM12, ANP32E, DDX41, ILRUN, MYH7B, DBN1, HUWE1, TMEM74B, AQP5, IFITM2, FOXK2, NACC2, NIPAL3, CTIF, FANCA, COL6A3, TFE3, KDELR1, PIP4K2B,
PABPC3, SSRP1, PORCN, SENP3, RBMY2FP, DNTTIP2, DDR1, UPF1, TACR3, ENG, COPS7B, DOCK6, NFE2L1, CEP250, SUPT6H, ADGRA2, UBE2M, SERPINE2, TEX261, SNED1, FSTL3, CHST3, FSHR, HPX, UBR5,
CHST15, HTR3B, GADD45A, STEAP3, ARAP1, COL1A2, AP2B1, GPR50, MLPH, SLC6A13, FUT2, ART1, STK25, RBCK1, MFAP2, SYBU, GPX3, CYTH2, CDHR1, MDN1, CCT7, EHMT2, PPP2R1A, PIGR, NDUFA10,
SERPINE1, LAMB2, KIR3DL3, FTL, HSP90B2P, NUP62, CIZ1, ZMAT4, MPRIP, GFRA1, CAVIN2, PABPC1, PTPN14, PFKFB1, PAICS, KANSL3, FMO2, UPB1, BGN, SEMA4F, EIF4G1, TP73, ALDOA, CNOT3, KIT,
ABCB4, LDHA, YWHAZ, SLC6A6, CHD7, POSTN, CBX1, CEACAM6, IFITM3, SEPTIN11, PCOLCE, GCLM, HBB, PARVA, DRC11, MAPT, CC2D1A, GFOD2, SLC29A2, PARD3, ADCY9, GFRA3, JAG2, CCT8, CCN2,
RELA, SFTPD, CREB3L1, ALPL, GPR68, PDS5A, CAD, JAK1, SSBP3, MAPRE3, LIF, HS6ST1, SMAGP, POU5F1P3, FZD8, SLC17A9, RHOD, CYP2J2, CFB, PLIN2, ACTA2, PLXNB1, COL4A1, SF3B4, DHX34,
SLC35C1, TNIP1, ZC3H13, HOXB2, ST6GAL1, ENDOD1, TRAK1, CLIP3, SZRD1, TRPV4, TPX2, NYNRIN, TNFRSF1B, ACADL, TSPAN32, THBS1, FLNB, SIX1, NCDN, DVL3, PIAS3, ITGB5, DHX8, ARHGEF16, GSTM1,
IRF2BP1, PLEKHH3, MUC5B, BCAS4, SCNN1A
